Helicase Ddx39B Il7R Reducing GSE94730 1
Homo sapiens, Enrichr library RNAseq Automatic GEO Signatures Human

Study: GSE94730
Set type: genes differentially expressed between conditions of a GEO RNA-seq study

Up-regulated or higher (250):
STEAP3, SHMT2, SYNGR3, UNC13A, LAMC3, DBT, SFXN3, NES, THEM6, MMD, FZD10, SORD2P, MESP2, MAGEF1, GDPD1, PRNP, PLA2G12A, CHRNA9, COXFA4L2, VMA21, IFITM1, MATCAP2, RASD2, F2R, KCTD14,
PIGW, SLC45A3, ACAD11, KIF3C, MARCKSL1, RPRD1A, SDAD1P1, KLF5, TBC1D30, PELI1, PLPP7, FAM131A, LHX6, ALOX15B, ANKRD13B, TIMM10B, ZP3, SLC2A3, SERPINB2, RAP2A, RCN3, ALDOC, NUDT3, TMEM87B, ADGRG3,
CTC1, HERC3, CFI, OR2C3, SMIM30, S100A14, SLC25A23, LRRC3, FAM157A, YY1, RCOR2, ANKRD27, SH3BP1, FKBP5, SLC6A6, LPCAT4, DEPTOR, RAB3D, HNRNPH2, ETV4, DDIT4, MAN2B1, C5orf24, ZNF883, NAGA,
VKORC1L1, TGFBR1, DFFA, RP11-12A20.6, GREB1, SH2B3, TPP1, C4orf46, SOWAHC, TAF4B, PDK1, ZBTB33, BNIP3L, GSTM1, CSRP2, PFKFB4, BNIP3, SLC2A4, CCDC85B, ASMTL, GEMIN5, AMER1, HLF, IGF2BP2, KCTD11,
PDXP, SORD, STC1, LRFN1, AFAP1L1, RAB29, USP28, ARAP3, HYCC1, PPIP5K1, PCBP1, DNAJC12, ENTREP3, ASB13, ABHD17C, HSD17B8, FAM86B1, JAK3, PRELID3B, MPLKIP, DLG3, SEPHS2, MIMS2, KIAA1143, RDH11,
LTA4H, POLR3G, H1-10, LINC03040, PRMT6, C11orf86, REP15, KLF9, TMT1A, RHOQ, CCNG2, MXI1, ASB9, MBLAC2, CIPC, TBC1D16, PPDPFL, RP5-1052I5.2, ZNF488, FABP6, TNNI3, CRACD, ZNF558, TYSND1, NOLC1,
HK2, PPP1R2, RNF125, FGFR4, PLIN2, EPOP, DIXDC1, HSPB6, KCNK3, PIGC, APOBEC3B, AK4, AOC3, PRPF40B, PPT1, ACSL1, ADA, TEX19, COL15A1, BTN3A2, PDE4A, FCHO1, RNF26, C1RL, NDRG1,
C6orf120, TMEM45A, METTL8, DNAAF3, SCARA5, FAM117B, PTPN18, DIRAS1, HORMAD1, LOX, HILPDA, CMB9-22P13.1, KCNMB4, LYRM7, ZNF266, PRPS2, ARNT2, PRSS8, ESPNL, H1-0, ZNF358, RTN4RL2, MAP3K13, ARFGEF3, ZNF831,
BTN3A3, HAUS6, ACTL8, SLC35A4, MATK, PER3, LOXL2, PPFIA4, FAM27E3, ANKS6, TRIM14, DLX4, C1QL1, LRP4, CA9, RBBP9, EFNA3, BCAN, MYC, PRXL2A, VEGFA, AP1S2, HES7, ARLN, SLC25A36,
C2CD2, SLC25A43, C2orf69, FAM81A, SPINT2, EGLN3, PLCE1, SEPTIN6, NXPH4, SELENON, TDRKH, RP11-187C18.3, CCDC112, DYNC2H1, FGFBP3, TDG, FITM2, TMED6, SEMA3G, HDAC5, RUNX3, RBM15B, GALNT12, ANGPTL4, BBS10

Down-regulated or lower (250):
ABCC10 ABTB2 ACKR3 ADAMTS1 ADGRD1 ADRB2 ALPK2 AMOTL2 ANKRD11 ANKRD12 ANKRD18A ANKRD33B ANO8 AP5Z1 ARHGAP23 ARHGEF37 ASH1L ASPM ATN1 ATP6V0A4 ATP6V1H BOD1L1 BP-21264C1.1 BRCA2 BSCL2
BTN2A1 BX004987.1 C1QTNF6 CARD16 CARNS1 CASP16P CAVIN1 CCDC54 CCT6A3P CD101 CD59 CDC42EP2 CDC42EP3 CDH11 CDK11A CEP72 CHPF2 CHST3 CLTCL1 COL11A2 COL1A1 COL25A1 COL3A1 COL5A2 COX19
CPA4 CPEB4 CRB1 CSRP1 CTC-295J13.3 CTC-559E9.6 CTD-2083E4.5 CUEDC1 CYB5R1 DAB2 DAGLA DDX39A DENND3 DISP1 DMAP1 DNAH1 DNAJB4 DNAJC6 DOCK8 DUSP1 DUSP6 EDIL3 EDN1 EME2 EMP1
EPB41L1 ESR1 FAT4 FBXO22 FGF14 FGFR3 FHDC1 FOSL2 FOXC1 GAB2 GADD45B GALNT13 GALNT4 GARIN1A GBA2 GLDC GNPTG HTRA1 IGFBP3 IGSF10 IL1RAP INF2 INKA2 INPP5D ITFG1
JAK2 KIAA0513 KIAA1217 KRT13 KRT8P12 LAMA2 LAMB2 LCAT LGALS8 LIMK2 LIMS2 LRP11 MAMDC2 MAN1A1 MAPK8IP3 MATN2 MBD6 MGP MKI67 MMAA MMP24 MMP28 MPPE1 MROH1 MSLNL
MTRNR2L1 MYL12B MYO1A MYO5B NACC2 NAGK NBPF6 NECTIN2 NKD2 NME1-NME2 NPR3 NUAK2 NYAP2 OLFML1 PAPPA PARD3B PARVA PDE10A PDE2A PDZK1 PILRB PIP5K1B PITPNM3 PLAC8 PLCD3
PLEKHS1 PLK2 PLSCR4 PLXNB1 POTEC PPP1R3C PRMT7 PRR12 PRSS23 PTK2B PXDN PZP RAB3C RANBP3L RAP1GAP2 RBAK RBM15 RETREG1 RGS17 RHBDF1 RP11-1319K7.1 RP11-134E15.2 RP11-195E2.2 RP11-460N20.4 RP11-872D17.8
RPS27L SAT1 SCARA3 SDC2 SDR16C5 SDSL SEMA6D SESN3 SH3GL2 SH3RF1 SHISA4 SLC22A23 SLC6A14 SLC7A6OS SMAD6 SMARCD3 SORCS2 SPDYE10 SPINK13 SPRY2 SPTAN1 STAG3L2 STAG3L3 STXBP6 SUCNR1
SYNM SYT15 TAX1BP3 TCF25 TENT5A TGFBR3 THBS1 TM4SF1 TNS2 TP53I3 TP53INP1 TPPP TPTEP1 TRABD2A TRAM2 TRAPPC14 TRIML2 TSPAN3 TTC7A UPK3B UQCC5 UTRN VSIR VWA5A WNT9A
YOD1 ZBED8 ZBTB5 ZDHHC11B ZFP36 ZFP82 ZNF107 ZNF221 ZNF226 ZNF254 ZNF267 ZNF292 ZNF441 ZNF559-ZNF177 ZNF605 ZNF616 ZNF641 ZNF646 ZNF658 ZNF678 ZNF708 ZNF862 ZNF92 ZSWIM8 ZWINT
